# BRD-K69932463_AZD-8055_HA1E_24_h_0.04_um

Organism: Homo sapiens
Source: Harmonizome dataset LINCS L1000 CMAP Signatures of Differentially Expressed Genes for Small Molecules
Set type: small molecule perturbation
Association: gene-small molecule associations by differential expression of gene following small molecule perturbation
Measurement: gene expression by L1000 assay

Increased expression (73):
- 1060P11.3
- ADIRF (adipogenesis regulatory factor)
- ANK3 (ankyrin 3)
- ARID5B (AT-rich interaction domain 5B)
- ATP9A (ATPase phospholipid transporting 9A)
- CASP10 (caspase 10)
- CCND1 (cyclin D1)
- CD24 (CD24 molecule)
- CD44 (CD44 molecule (IN blood group))
- CDKN1A (cyclin dependent kinase inhibitor 1A)
- CEACAM6 (CEA cell adhesion molecule 6)
- CPT1A (carnitine palmitoyltransferase 1A)
- DCN (decorin)
- DKK3 (dickkopf Wnt signaling pathway inhibitor 3)
- EDN1 (endothelin 1)
- EDN3 (endothelin 3)
- EIF3G (eukaryotic translation initiation factor 3 subunit G)
- EIF5A (eukaryotic translation initiation factor 5A)
- FAR2 (fatty acyl-CoA reductase 2)
- GABRP (gamma-aminobutyric acid type A receptor subunit pi)
- GADD45B (growth arrest and DNA damage inducible beta)
- GALC (galactosylceramidase)
- GOLGA8H (golgin A8 family member H)
- GSDMB (gasdermin B)
- HTRA1 (HtrA serine peptidase 1)
- ID4 (inhibitor of DNA binding 4)
- IER5 (immediate early response 5)
- IGF1R (insulin like growth factor 1 receptor)
- INHBA (inhibin subunit beta A)
- IRS2 (insulin receptor substrate 2)
- ITGA6 (integrin subunit alpha 6)
- ITGBL1 (integrin subunit beta like 1)
- KCTD12 (potassium channel tetramerization domain containing 12)
- KLF2 (KLF transcription factor 2)
- KLF6 (KLF transcription factor 6)
- KRT14 (keratin 14)
- LCN2 (lipocalin 2)
- LXN (latexin)
- MAFF (MAF bZIP transcription factor F)
- MARCKS (myristoylated alanine rich protein kinase C substrate)
- MECOM (MDS1 and EVI1 complex locus)
- MFAP5 (microfibril associated protein 5)
- MGLL (monoglyceride lipase)
- MMP7 (matrix metallopeptidase 7)
- MYC (MYC proto-oncogene, bHLH transcription factor)
- NOTCH1 (notch receptor 1)
- PECAM1 (platelet and endothelial cell adhesion molecule 1)
- PPP1R9A (protein phosphatase 1 regulatory subunit 9A)
- PROM1 (prominin 1)
- PTCH1 (patched 1)
- PTPRO (protein tyrosine phosphatase receptor type O)
- RAP1GAP2 (RAP1 GTPase activating protein 2)
- RPS6KA5 (ribosomal protein S6 kinase A5)
- SEMA5A (semaphorin 5A)
- SFRP4 (secreted frizzled related protein 4)
- SGK1 (serum/glucocorticoid regulated kinase 1)
- SLC25A6 (solute carrier family 25 member 6)
- STK10 (serine/threonine kinase 10)
- SULF1 (sulfatase 1)
- SWAP70 (switching B cell complex subunit SWAP70)
- SYNE2 (spectrin repeat containing nuclear envelope protein 2)
- TCF7L2 (transcription factor 7 like 2)
- TFF1 (trefoil factor 1)
- TFPI2 (tissue factor pathway inhibitor 2)
- THBS1 (thrombospondin 1)
- TLE4 (TLE family member 4, transcriptional corepressor)
- TPPP3 (tubulin polymerization promoting protein family member 3)
- TRD (T cell receptor delta locus)
- TRDV3 (T cell receptor delta variable 3)
- VNN1 (vanin 1)
- WDR13 (WD repeat domain 13)
- XYLT1 (xylosyltransferase 1)
- ZEB1 (zinc finger E-box binding homeobox 1)

Decreased expression (87):
- SMYD3 (SET and MYND domain containing 3)
- TARS1 (threonyl-tRNA synthetase 1)
- PLOD1 (procollagen-lysine,2-oxoglutarate 5-dioxygenase 1)
- FGFR4 (fibroblast growth factor receptor 4)
- ADI1 (acireductone dioxygenase 1)
- ALB (albumin)
- IFIT1 (interferon induced protein with tetratricopeptide repeats 1)
- AHSG (alpha 2-HS glycoprotein)
- PLOD2 (procollagen-lysine,2-oxoglutarate 5-dioxygenase 2)
- FAM162A (family with sequence similarity 162 member A)
- PHGDH (phosphoglycerate dehydrogenase)
- UCHL3 (ubiquitin C-terminal hydrolase L3)
- SCARB1 (scavenger receptor class B member 1)
- NKX3-1 (NK3 homeobox 1)
- YARS1 (tyrosyl-tRNA synthetase 1)
- EPHX1 (epoxide hydrolase 1)
- IGFBP5 (insulin like growth factor binding protein 5)
- BAG2 (BAG cochaperone 2)
- ALDOC (aldolase, fructose-bisphosphate C)
- PSAT1 (phosphoserine aminotransferase 1)
- CCL2 (C-C motif chemokine ligand 2)
- TFRC (transferrin receptor)
- AK4 (adenylate kinase 4)
- ADGRG1 (adhesion G protein-coupled receptor G1)
- PFN2 (profilin 2)
- INSIG1 (insulin induced gene 1)
- MT1X (metallothionein 1X)
- GALNT2 (polypeptide N-acetylgalactosaminyltransferase 2)
- BST2 (bone marrow stromal cell antigen 2)
- DBI (diazepam binding inhibitor, acyl-CoA binding protein)
- ENO2 (enolase 2)
- LAPTM4B (lysosomal protein transmembrane 4 beta)
- BNIP3 (BCL2 interacting protein 3)
- BAG3 (BAG cochaperone 3)
- CLU (clusterin)
- P4HA1 (prolyl 4-hydroxylase subunit alpha 1)
- APOA2 (apolipoprotein A2)
- AFP (alpha fetoprotein)
- DLEU1 (deleted in lymphocytic leukemia 1)
- CTSC (cathepsin C)
- GARS1 (glycyl-tRNA synthetase 1)
- PIK3R3 (phosphoinositide-3-kinase regulatory subunit 3)
- NEU1 (neuraminidase 1)
- PDIA6 (protein disulfide isomerase family A member 6)
- CHI3L2 (chitinase 3 like 2)
- CPVL (carboxypeptidase vitellogenic like)
- FAH (fumarylacetoacetate hydrolase)
- CTSZ (cathepsin Z)
- ARG2 (arginase 2)
- LMO4 (LIM domain only 4)
- TMEM14A (transmembrane protein 14A)
- CXCL8 (C-X-C motif chemokine ligand 8)
- FKBP14 (FKBP prolyl isomerase 14)
- SRPRB (SRP receptor subunit beta)
- CITED2 (Cbp/p300 interacting transactivator with ED-rich tail 2)
- HEXIM1 (HEXIM P-TEFb complex subunit 1)
- ATP1A1 (ATPase Na+/K+ transporting subunit alpha 1)
- RDH11 (retinol dehydrogenase 11)
- GCLM (glutamate-cysteine ligase modifier subunit)
- PPP1R3C (protein phosphatase 1 regulatory subunit 3C)
- DDIT4 (DNA damage inducible transcript 4)
- SLC39A14 (solute carrier family 39 member 14)
- SORD (sorbitol dehydrogenase)
- FASTKD3 (FASTK mitochondrial RNA regulator 3)
- MLLT11 (MLLT11 transcription factor 7 cofactor)
- PGM1 (phosphoglucomutase 1)
- CBS (cystathionine beta-synthase)
- CD58 (CD58 molecule)
- VEGFA (vascular endothelial growth factor A)
- SCD (stearoyl-CoA desaturase)
- HSPA5 (heat shock protein family A (Hsp70) member 5)
- APOB (apolipoprotein B)
- IGFBP2 (insulin like growth factor binding protein 2)
- SLC7A5 (solute carrier family 7 member 5)
- CTSH (cathepsin H)
- IGFBP1 (insulin like growth factor binding protein 1)
- BCHE (butyrylcholinesterase)
- MSMO1 (methylsterol monooxygenase 1)
- ITGAE (integrin subunit alpha E)
- LDLR (low density lipoprotein receptor)
- DHCR24 (24-dehydrocholesterol reductase)
- TNC (tenascin C)
- PKM (pyruvate kinase M1/2)
- CFD (complement factor D)
- ENPP2 (ectonucleotide pyrophosphatase/phosphodiesterase 2)
- ASNS (asparagine synthetase (glutamine-hydrolyzing))
- SSR1 (signal sequence receptor subunit 1)
